CPC009 HA1E 6H-BRD-K55844427-10.0
Homo sapiens, Enrichr library LINCS L1000 Chem Pert

Set type: genes differentially expressed after treatment with a drug or compound
Resource: https://clue.io/

Up-regulated or higher (160):
ABCA5, ABCD3, ADH5, AKR1B1, ALG8, ALOX5AP, AP1S1, APOE, AQP1, ARHGAP19, ARHGAP33, ARHGAP35, ARID5B, ASRGL1, ATP1A1, ATP2B1, ATP2B3, ATP2C1, ATXN10, AURKA, BCKDK, BCL10, BCLAF1, BIRC5, BMP3,
C5, CA4, CACNG4, CACNG5, CALHM2, CARMIL1, CCDC91, CCR9, CCT8, CD24, CD44, CDH3, CEP72, CEP76, CLDN7, CNOT3, CTBP2, CTF1, CTSL, DLEC1, DLGAP4, DTNA, EDA2R, EMC7, EN1,
ERC2, FAM149B1, FBXL12, FBXO9, FOXC2, FZD3, GAPDH, GCLC, GLRA3, GYS1, H4C4, HAVCR1, HDAC6, HEMK1, HFE, HNF4G, HNRNPAB, HSPA1L, IDUA, IFI44L, IGFBP1, IL22RA1, ITGA2B, ITGA7, ITGB4,
ITGB5, ITPR1, JPT2, KIF5C, KLHL26, LAP3, LASP1, LDAH, LOC145678, LOXL3, MAIP1, MSX1, NABP1, NEU2, NOTCH1, NPAS1, NPAS2, NPEPL1, NPRL3, NPTN, NPTX1, NQO2, NR0B1, NR0B2, NRCAM,
NRF1, OGFRL1, PDE4DIP, PHKB, PIH1D1, PKLR, PLSCR2, PLXDC1, PLXNA1, PNMA2, PPP1CA, PPP1R14B, PRPF18, PRPF40A, PTMA, QKI, RASGRP2, REEP4, RFPL2, RFX1, RGS5, RPA1, RPL18, RREB1, SIKE1,
SLC22A1, SLC27A3, SLC29A1, SLC30A10, SLC3A2, SMYD3, SOS2, SPINK2, SRC, SSTR3, TAF4, TBC1D1, TG, TGFB2, TJAP1, TM4SF1, UBE2C, UBQLN2, UTP14A, WASHC3, XK, ZNF10, ZNF355P, ZNF768, ZNF783,
ZNF787, ZNF79, ZNHIT2, ZNHIT3, ZNHIT6, ZRSR2, ZSCAN12, ZSCAN16, ZYX, ZZEF1

Down-regulated or lower (52):
- PRL (prolactin)
- FLOT1 (flotillin 1)
- ARHGAP25 (Rho GTPase activating protein 25)
- LSR (lipolysis stimulated lipoprotein receptor)
- HNRNPH2 (heterogeneous nuclear ribonucleoprotein H2)
- DDR1 (discoidin domain receptor tyrosine kinase 1)
- EPS8L1 (EPS8 signaling adaptor L1)
- SZRD1 (SUZ RNA binding domain containing 1)
- AICDA (activation induced cytidine deaminase)
- BRF2 (BRF2 general transcription factor IIIB subunit)
- PRKAR1B (protein kinase cAMP-dependent type I regulatory subunit beta)
- LINC01558 (long intergenic non-protein coding RNA 1558)
- BGN (biglycan)
- BNC2 (basonuclin zinc finger protein 2)
- CD86 (CD86 molecule)
- CDC42BPA (CDC42 binding protein kinase alpha)
- ADRA1A (adrenoceptor alpha 1A)
- IDH3G (isocitrate dehydrogenase (NAD(+)) 3 non-catalytic subunit gamma)
- CHIC2 (cysteine rich hydrophobic domain 2)
- EBAG9 (estrogen receptor binding site associated antigen 9)
- GATA3 (GATA binding protein 3)
- BABAM2 (BRISC and BRCA1 A complex member 2)
- EGFR (epidermal growth factor receptor)
- ANAPC5 (anaphase promoting complex subunit 5)
- UTP25 (UTP25 small subunit processome component)
- COPE (coat protein complex I subunit epsilon)
- CPS1-IT1 (CPS1 intronic transcript 1)
- STAT3 (signal transducer and activator of transcription 3)
- ALPL (alkaline phosphatase, biomineralization associated)
- PCM1 (pericentriolar material 1)
- BBS4 (Bardet-Biedl syndrome 4)
- FOXG1 (forkhead box G1)
- PPP1R17 (protein phosphatase 1 regulatory subunit 17)
- MYO1F (myosin IF)
- MROH9 (maestro heat like repeat family member 9)
- AFM (afamin)
- APBB2 (amyloid beta precursor protein binding family B member 2)
- SQOR (sulfide quinone oxidoreductase)
- B3GALT1 (beta-1,3-galactosyltransferase 1)
- MAPKAPK2 (MAPK activated protein kinase 2)
- LYRM1 (LYR motif containing 1)
- ASXL2 (ASXL transcriptional regulator 2)
- AHNAK (AHNAK nucleoprotein)
- FBXW4P1 (F-box and WD repeat domain containing 4 pseudogene 1)
- OXA1L (OXA1L mitochondrial inner membrane insertase)
- AK2 (adenylate kinase 2)
- GNAS (GNAS complex locus)
- BBLN (bublin coiled coil protein)
- DNASE1L1 (deoxyribonuclease 1 like 1)
- CNPPD1 (cyclin Pas1/PHO80 domain containing 1)
- TP53BP1 (tumor protein p53 binding protein 1)
- IL16 (interleukin 16)
